Organism: Homo sapiens
Source: Enrichr library LINCS L1000 Chem Pert
Set type: genes differentially expressed after treatment with a drug or compound
Resource: https://clue.io/

Up-regulated or higher (11):
- ACKR4 (atypical chemokine receptor 4)
- ADCY2 (adenylate cyclase 2)
- APEH (acylaminoacyl-peptide hydrolase)
- ASMT (acetylserotonin O-methyltransferase)
- EMC7 (ER membrane protein complex subunit 7)
- IGFBP1 (insulin like growth factor binding protein 1)
- ITM2B (integral membrane protein 2B)
- KIF18B (kinesin family member 18B)
- MRPL11 (mitochondrial ribosomal protein L11)
- PTK2B (protein tyrosine kinase 2 beta)
- REX1BD (required for excision 1-B domain containing)

Down-regulated or lower (39):
ACTB, ADAM5, AMD1, ANKRA2, ANO10, ARHGDIB, ARL1, ASB4, ASB8, BCL6, BTN3A1, CADM4, CAPN9, CDC16, CENPA, CFLAR, CLU, CNTLN, COA1, DAXX, DKC1, DNAJC1, ENOPH1, EPS8L2, ESRRA,
FOLH1, FUBP1, GABBR1, GPX7, GRK3, GUCY1A2, HNRNPH2, ITCH, LAGE3, LSR, RNMT, STX4, TIMM17B, TRAM2

Gene list: CPC013 PC3 24H-BRD-K72451865-10.0
